Organism: Homo sapiens
Source: Harmonizome dataset CMAP Signatures of Differentially Expressed Genes for Small Molecules
Set type: small molecule perturbation
Association: gene-small molecule associations by differential expression of gene following small molecule perturbation
Measurement: gene expression by microarray

Increased expression (100):
ACSBG1, ADM, AHNAK2, ALDOC, ANG, ARMCX2, ATOSB, BAIAP2, BIRC3, CAVIN1, CCDC28A, CDKN1C, CDKN2D, CHST7, CLGN, CORO1A, CRISPLD2, CSRP2, CXADR, CYLD, CYP46A1, DEGS1, DHRS2, DLX2, DNAJB4,
DNAJC12, DNAJC6, DPYSL4, DYRK3, EFNA3, EFNB3, ELOVL4, EPOR, FKBP1B, FYN, GEM, GFPT2, GLRX, GRK5, GTF2B, HEY1, ITM2C, JAKMIP2, KIAA0513, KIF13B, LIMA1, LYST, MAPRE2, MARK4, MBNL2,
MLF1, MMD, NEAT1, NEDD9, NME5, NPC1, NXN, NXPE3, OASL, PADI3, PAIP2B, PDE4DIP, PGBD5, PIK3CD, PIM2, PPM1E, PRPH, RAI2, RALGPS1, RGL1, RGS2, RPS6KA2, RPS6KA5, RTN2, RUNDC3B,
SELENOP, SERPINB9, SERPINI1, SH3GL3, SHFL, SIRT4, SLC17A7, SLC26A2, SLC30A3, ST3GAL5, STON1, SWAP70, SYT11, TBXA2R, TENT5C, TRIM2, TUFT1, TXNIP, ULBP2, WDR19, WIPI1, ZCCHC24, ZDHHC11, ZNF204P, ZNF365

Decreased expression (100):
ACKR3 ADNP AKAP8 AMIGO2 AP5S1 ARHGEF16 BANP BCAR3 BPTF BRINP3 CALHM2 CAPG CBFA2T3 CCND1 CDC50B CHKB COA7 COIL CTCF CTDSP1 CYP26A1 DHRS3 DKK1 E2F3 EFNA1
EGR3 ESRP2 FAM30A FJX1 FOXC1 GABPB1 GATA3 GMEB1 GMEB2 GPR87 GTF2I GTF2IRD1 INHBB IRS1 IRX5 KAT2A KEAP1 LMNB1 LTBR LY6G5C MCM9 MEPCE METTL4 MSL1 MYC
MYD88 NME6 NPFFR1 NRIP1 NSMAF NUAK1 P2RY6 PHLDA3 PLD3 PLK1 POGK PPAN PRR15L RASGRP1 RBM23 RIBC2 RPRD2 SEMA4C SETD1B SFMBT1 SLTM SMAD7 SOCS2 SREK1 STC2
STRN4 TLCD3A TMA16 TMEM268 TOE1 TRIB3 TRIM16 TRIM8 TRMT2A TRPS1 TSKU UCK2 URGCP USP21 VRK2 WDR74 XBP1 YAP1 ZBED5 ZC3H4 ZHX2 ZIC1 ZNF253 ZNF282 ZNF692

Set: trichostatin A-1535
